Gene list: Β-Catenin Ras-Erk Chemotherapy-Resistant Pdx GSE128967 1
Species: Homo sapiens
Database: Enrichr library RNAseq Automatic GEO Signatures Human
Study: GSE128967
Set type: genes differentially expressed between conditions of a GEO RNA-seq study

Up-regulated or higher (250):
TXNRD1, PLK2, PRRG1, TINAGL1, GPNMB, PPP1R18, ELOVL5, HAPLN3, TMSB4X, SNTB1, TMEM40, EMC3, CSGALNACT2, DNAJA1, PCDH1, LATS2, KLC1, LTBR, IER3, RFWD3, TFE3, LYPD3, TAP2, TFAP2C, SYT7,
SAMD4A, TUBB6, ACOT7, EPHA2, PLK3, SLC38A2, SLC25A12, RAB3B, SGK1, PHTF1, BIRC3, ZNF598, MYOF, SPRED1, ETF1, HDAC9, LRP12, CHI3L2, TRIM16, B4GALT5, IL1R1, TMEM33, STK40, ICAM1, SLC29A1,
ECT2, KLK7, NPC1, VTCN1, SQSTM1, ALPP, ALG2, CDH3, UFD1, CHAC1, TIMM10, HSPB8, GPRC5A, MTCL1, CDC25B, RCN1, RNF157, NPLOC4, LUC7L, IPPK, SLC7A11, L1CAM, DAPP1, CD59, KYNU,
KRT79, ITGA2, PTGES, GCLC, TGIF1, UBQLN1, SPHK1, KRT16, PTPN12, NOTCH2NLA, DCUN1D3, YWHAG, PANX1, RIMS2, OSMR, ANXA1, REEP5, IDS, PKP1, SLC39A6, UBD, SRPRA, MLPH, GPR137B, SLC9B2,
LYRM1, IFNGR2, UPP1, GPAT3, CDCA7, OGFRL1, DHRSX, SRXN1, SH3TC2, ADRM1, PACSIN2, JAG2, SLC35B2, RHPN2, SEMA7A, CD24, SERPING1, NFKB2, MTHFD2, COTL1, GCLM, PSMB7, CRABP2, ATP6V0A4, TNPO2,
FOSL1, PEA15, SGPP2, NT5C2, ANKRD10, ITGA6, MAPK8IP1, WWC1, DUSP10, KRT6A, MYO5A, SOD2, RND3, PSMB2, RASSF3, TMPRSS13, SMURF1, LY96, TGFBI, YARS1, CSTB, EPHB6, ZPR1, RASAL2, NIBAN2,
KCNQ3, IFNGR1, PSMD6, TRPV6, UBE2Z, SLC35A2, LLPH, PSMC3, SLC7A6, LIF, SLC4A2, ERRFI1, ARHGEF3, ECM1, TLR6, BCL2L1, PEDS1-UBE2V1, SLC28A3, NIPA2, RASSF1, GJB3, RAET1L, TMEM123, PRSS22, HR,
NDP, PLAA, SH3GLB1, SLC2A12, HSPH1, TAP1, CD109, LIMK2, MYD88, DEFB103B, PSMD12, RASEF, SLC3A2, HAUS6, LRRC8E, SLC19A1, RP11-345J4.5, RELA, RGS19, TMEM87A, SLC36A4, GOLT1B, TACC1, RHEB, IER5,
ALDH1L2, SH3BP2, SUPT4H1, ATL3, PHLDA2, SERPINB8, TIMP2, GPX2, EHF, CST7, CD44, NOCT, MAP7D1, TNFRSF10B, PLAAT3, CDCP1, TACSTD2, UNC13D, ATF4, RASGRP3, CLCF1, TYMP, RBBP5, KRT17, MTF1,
IL4R, PLAUR, BIK, DEFB103A, MTCL3, FRMD5, LRRC59, NT5DC4, NQO1, RP11-64B16.2, SPINK1, DLL3, DNAH11, SLC39A1, CH507-42P11.8, PITPNB, BAIAP2, SACK1G, C1S, PIGW, RUMY4, ME1, CDCA7L, GTF2E2, GBP1

Down-regulated or lower (250):
A1CF, ABAT, ABCA9, ABO, AC007192.4, AC010970.2, ACAD10, ACADSB, ACE, ACO1, ACSS2, ACTG1P1, ACY3, ADD3, ADIRF, AGO4, AIG1, AKAP9, AKR1A1, ALDH5A1, ALDH6A1, ALKBH7, AMN, ARMS2, ATP5MC3,
AUH, BAHCC1, BCL2L14, BDH1, BDH2, BEX3, BKGD, BMP2K, BP-2189O9.2, BPHL, BTG2, C6, CCL25, CDC14B, CDH9, CDKN1B, CDX2, CERS4, CES2, CFAP47, CFI, CHP2, CHPT1, CLDN15, COMT,
CPS1, CPT2, CSRNP3, CTD-2331H12.8, CYP27A1, CYP2D6, CYP3A4, CYP4F12, CYP4V2, CYP51A1, DCAF11, DHRS11, DMBT1, DUXAP9, ECM2, ELMO3, EPHX2, ESPN, ETFDH, FADS2, FAM149B1, FAM184A, FBP1, FCGRT, FDPS,
FMO5, FN3K, FOLR1, FOXO4, FSIP2, GALK1, GALNT16, GCNT1, GIPC2, GJA1, GLRX5, GLS, GPRASP2, GRAMD1C, H1-10, H3-3A, HAAO, HADH, HDAC6, HEBP1, HIBCH, HMGCL, HMGCR, HMGCS1, HMGN2P28,
HNF4A, HOOK2, HTRA1, ICAM4, IDNK, INPP5J, INSIG1, KCNJ13, KHK, KLC4, KLF5, LDHD, LGALS2, LRCH3, LTBP4, MALRD1, MAOA, MAP2K6, MAT2B, MCCC1, MEGF8, METTL25B, MMAB, MMEL1, MOCS1,
MOGAT3, MPND, MS4A8, MSMO1, MST1, MTARC2, MTRNR2L1, MVD, MYH14, MYO7A, NAALADL1, NDUFB5, NIPSNAP1, NLRP6, NNT, NPC1L1, NR1H3, NR5A2, NUDT16, OAF, OAT, OGDHL, OTC, PA2G4P4, PBLD,
PCCA, PCCB, PCDHA8, PCK1, PCK2, PDCD4, PDE3A, PEX6, PGPEP1, PHKB, PKLR, PKP2, PLA2G12B, PLCB3, PLCG2, PLCH2, PLLP, PLXNC1, PNPLA3, PRUNE1, PTOV1, RAB3C, RAB3D, RABGAP1L, RBKS,
RBP2, RCOR3, RFX6, RGN, RIMBP3C, RNF125, RP11-313J2.1, RP11-379K17.9, RP11-488L18.4, S100G, SCP2, SDHA, SELENBP1, SEMA6C, SETDB1, SFXN3, SGSM3, SLC23A3, SLC25A1, SLC25A23, SLC28A1, SLC28A2, SLC2A2, SLC30A10, SLC39A5,
SLC4A7, SOAT2, SOWAHA, SPAG16, SPDYE3, SPEF2, SPTLC3, SREBF2, SUMF2, TBX4, TEP1, TF, TFEC, TKFC, TM6SF2, TM7SF2, TMEM120A, TMEM135, TMEM143, TMEM253, TMEM94, TMT1A, TPT1, TSC22D1, TSPAN7,
TST, TTC38, UBE3B, UGT2A3, USP17L14P, UTY, ZDHHC11, ZMYM3, ZNF124, ZNF160, ZNF204P, ZNF211, ZNF226, ZNF3, ZNF347, ZNF415, ZNF429, ZNF439, ZNF441, ZNF487, ZNF552, ZNF627, ZNF658, ZNF787, ZNF791
